Organism: Homo sapiens
Source: Harmonizome dataset LINCS L1000 CMAP CRISPR Knockout Consensus Signatures
Set type: gene perturbation
Association: gene-gene associations by differential expression of gene A following perturbation of gene B
Measurement: gene expression by L1000 assay

Increased expression (250):
MAP7, CXCL14, CADM1, HS2ST1, XIC, TRPS1, HOPX, ADGRF5, ABHD2, ECM1, S100A11, PLS3, PCDH9, BASP1, RHOBTB3, TXNDC9, CD9, FBP1, ACSL5, MMP7, IGFBP5, CTSZ, SGK1, SPINK1, PCP4,
HSPA1A, GNG11, SNAI2, RFTN1, DYNLL1, CDK5R1, SERPINA1, HEY1, A2M, ISG15, PRR7, IGF1, ATP8B1, SPRY2, MYH11, BTF3P11, BGN, COL6A3, TMEM158, CST1, AMIGO2, HPGD, ARHGDIB, PTPRD, HMGCS2,
DACH1, ID1, RGS16, TGFBI, QPCT, ZNF160, COL3A1, MTUS1, GBP2, KRT20, SDC2, S100A4, NCALD, MICAL2, VEGFA, NFATC3, NEDD9, ZNF91, NRCAM, P2RX5, TPBG, DPYSL3, TUBB2B, NEAT1, HSD17B6,
HLA-B, FSTL1, ABHD6, PPIC, MAF, NEBL, HYOU1, IRS1, WIF1, ACTG2, CHN2, TFF3, HERC6, RGS5, MGP, CCNB1, KRT23, RASGRP3, IFI6, GOLGA8A, ABCB1, FILIP1L, PAX5, DYNC1LI2, DCHS1,
PDIA3, TRIM29, MET, ACSL1, PDGFD, GPX2, GNAS, DOCK9, ASPN, SEMA5A, ZNF721, ACAT2, HAUS2, GLA, MAP3K5, SLC20A1, PHACTR2, DEFA5, LYZ, SLCO4A1, ENPP1, KLK12, NAV2, RGS13, MMP2,
MCAM, CDKN1A, CCNA2, TMEM204, POSTN, NBPF10, ACTA2, CNR1, ADGRL2, SLC35D1, ALAS1, MAOA, TNS3, VDAC1, CRABP2, EXPH5, MKNK2, RIN2, LMO2, LONP2, ZMIZ1, OSBPL10, BRD2, TRAF5, SLC39A8,
THBS4, STK39, ATP8A1, SWAP70, SLC7A5, PDE4D, LPAR1, SERPINB5, MMP9, IRAG2, DOCK4, CACNA1D, KRT18, IARS2, PLEKHM1, NOTCH2NLA, RAB15, AMACR, SALL1, PLXNA1, CDKN2A, NR2F6, TXN, APOLD1, MIR22HG,
PPIB, DIP2A, CST4, SNX7, FN1, ZIC1, GLUL, ROBO1, TIMP1, SLC39A6, TMEM176B, CDK13, CAMKK2, ICA1, SPOCK1, MLLT3, HSPA5, PHLDA1, MCCC2, MAFB, PSD3, TTC28, ABLIM1, STAP2, CANT1,
SLC75A1, DAB2, ATP10D, LAMB1, ARHGEF40, TSPAN5, VWF, GRK5, SFRP4, GPSM2, NFAT5, UNC45A, SOCS1, SLC24A3, ITPKB, SH3BGRL3, SULF1, BTG1, AKR1C2, PPP1R13B, MITF, TAOK1, FGFR1, PPARG, TDO2,
CRYBG1, PSMD11, RCBTB2, FZD10, SLC16A6, TCIM, ENTPD4, PIK3C2B, SMARCC2, COL4A1, CAMK2B, TBX2, ENTPD3, EDNRA, SLCO1B3, MLLT11, CHRNA1, CTSC, RB1, TUBB4B, FGFBP1, CEMIP, KMT5B, THBS2, PSMB8

Decreased expression (249):
RPS4Y1 DEFB1 JCHAIN FIS1 PRKAR2B LTF CASP10 SLPI H1-10 CSTA CA2 SERPINB9 PTGES ARID4A EIF1AY FAM171A1 SELL MLF1 BEX1 ACOT9 STK10 MUC16 TNFSF10 SPON1 MDK
AMDHD2 ADD3 DAXX CHMP4A ANXA3 TFRC KDM5D DCK LGALS13 MAGEB2 GPRC5B AKAP12 NPTX2 DNTT GPX3 NHERF1 UCHL1 H1-2 BLVRB S100A7 ITGA4 TFDP2 ADA RBM47 PIR
SFRP1 RAB4A TNFAIP8 CHRDL1 RAD54B CFB LCN2 DLK1 PFKM KLK8 MUC4 KAZN CETN2 KLK5 HBD UGCG BIRC3 PENK GAL STOM ARPC1A NLRP2 TNNT1 GNPTAB MAGEA3
TMT1A MUC5B SERPINA5 DDX3Y NMT2 VAMP5 PSMD10 TFAP2C PDE4B XK C3orf52 SOX11 PI3 MSMB PITX3 SEPHS1 CXCL12 GFPT2 TADA2A HSPA12A NDN ASS1 PDK1 CTSG HACD1
TMOD1 DEPP1 PRKCB NSG1 FAM117A SHTN1 EMP3 CSGALNACT1 RNASE2 LSM4 CD48 SLC25A14 KLK7 CEACAM8 SCD5 TMEM38B MYRF CCL20 TSNAX PLCB1 BEX4 RARRES1 IL2RG CCNB1IP1 SELENOW
OPHN1 FZD6 TMEM164 SNAP25 TIMM9 FOLR1 GMPR SUB1 CPOX PDZK1IP1 TCN1 GATM ANXA4 MS4A3 PRKCQ PROM1 CLDN10 CGRRF1 POLE2 COL4A5 PLP1 LY6D C7 CPEB1 HOXB2
PLAGL1 TSPAN7 SNX10 SNHG32 ALDH2 DEFA4 PCNA SINHCAF EHHADH NR0B1 CD99 MMP8 BPI RNF141 GYPC CP PRPS1 FXYD3 CYBRD1 GINS1 NEFH WFDC2 PIP5K1B KLF2 CPVL
MSLN DNAJA3 ITM2C AFF1 STK32B APOBEC3G CAPNS1 DCUN1D4 ENPP4 CARMIL1 DOK5 TLCD3A SLC22A4 FGG ADH1B EIF1B GPX1 STIMATE NVL OSTM1 LGALS2 TMEM231 GNG7 PIEZO1 CLGN
CSF2RA FGFR3 DUSP5 NQO1 CLMN S100A9 EAF2 WT1 MAMLD1 VRK1 HAUS4 ENPP2 MAGED1 NIPSNAP2 PUF60 F2RL1 CLCA2 MRPS33 OCRL DNAJC6 CAV1 NCOA4 FHIT TPM2 NAMPT
ABHD10 MYNN HPCAL1 INAVA DENND1A BAMBI CNPY3 MPP1 PRTN3 SLC15A2 MUC1 NXN HMGA1 FKBP1B ITPR3 CTNNB1 GPD2 EXTL2 ST6GAL1 BBOF1 COQ8A ZNF204P MALL RNF144A

Set: ACAD8
acyl-CoA dehydrogenase family, member 8. This gene encodes a member of the acyl-CoA dehydrogenase family of enzymes that catalyze the dehydrogenation of acyl-CoA derivatives in the metabolism of fatty acids or branch chained amino acids. The encoded protein is a mitochondrial enzyme that functions in catabolism of the branched-chain amino acid valine. Defects in this gene are the cause of isobutyryl-CoA dehydrogenase deficiency.[provided by RefSeq, Nov 2009] (NCBI Entrez Gene Database, 27034)
Link: https://ncbi.nlm.nih.gov/gene/27034
